Set: BRD-K55106539
Species: Homo sapiens
Database: Harmonizome dataset LINCS L1000 CMAP Chemical Perturbation Consensus Signatures
Set type: small molecule perturbation
Association: gene-small molecule associations by differential expression of gene following small molecule perturbation
Measurement: gene expression by L1000 assay

Increased expression (11):
RPS6, RPL4, DDX25, E2F2, CLIP3, FABP6, MARK3, BMP15, WASF2, IL1RAPL2, H2AZ2

Decreased expression (12):
- RNF167 (ring finger protein 167)
- ZNF586 (zinc finger protein 586)
- CCR1 (C-C motif chemokine receptor 1)
- CXCR6 (C-X-C motif chemokine receptor 6)
- ACP5 (acid phosphatase 5, tartrate resistant)
- SLC25A11 (solute carrier family 25 member 11)
- CISH (cytokine inducible SH2 containing protein)
- ZNF134 (zinc finger protein 134)
- ATF1 (activating transcription factor 1)
- RCOR3 (REST corepressor 3)
- CD8B (CD8 subunit beta)
- TOX3 (TOX high mobility group box family member 3)
